Gene set: Riluzole hydrochloride_COLO 205
Species: Homo sapiens
Database: Harmonizome dataset Tahoe Therapeutics Tahoe 100M Perturbation Atlas
Description: Riluzole hydrochloride perturbation in COLO 205 cell line (Tahoe Therapeutics)
Set type: drug perturbation
Association: gene-drug perturbation associations by differential expression of gene following drug perturbation
Measurement: gene expression by RNA-seq

Increased expression (100):
- LMO7 (LIM domain 7)
- LCN2 (lipocalin 2)
- DNAJC15 (DnaJ heat shock protein family (Hsp40) member C15)
- MYH9 (myosin heavy chain 9)
- SMAD3 (SMAD family member 3)
- SPTBN1 (spectrin beta, non-erythrocytic 1)
- ARGLU1 (arginine and glutamate rich 1)
- B2M (beta-2-microglobulin)
- HLA-B (major histocompatibility complex, class I, B)
- NFKBIZ (NFKB inhibitor zeta)
- EPHB2 (EPH receptor B2)
- RUNX1 (RUNX family transcription factor 1)
- MLPH (melanophilin)
- SLC2A1 (solute carrier family 2 member 1)
- B4GALT5 (beta-1,4-galactosyltransferase 5)
- APOL1 (apolipoprotein L1)
- SRRM2 (serine/arginine repetitive matrix 2)
- RNF213 (ring finger protein 213)
- LRCH1 (leucine rich repeats and calponin homology domain containing 1)
- LOC112694756 (uncharaterized LOC112694756)
- SH3PXD2A (SH3 and PX domains 2A)
- CEMIP (cell migration inducing hyaluronidase 1)
- SIPA1L2 (signal induced proliferation associated 1 like 2)
- ATP11A (ATPase phospholipid transporting 11A)
- HNRNPA2B1 (heterogeneous nuclear ribonucleoprotein A2/B1)
- MYO1E (myosin IE)
- KRT8 (keratin 8)
- MSI2 (musashi RNA binding protein 2)
- HDAC4 (histone deacetylase 4)
- MGAT5 (alpha-1,6-mannosylglycoprotein 6-beta-N-acetylglucosaminyltransferase)
- FAT1 (FAT atypical cadherin 1)
- DST (dystonin)
- YAP1 (Yes1 associated transcriptional regulator)
- MACF1 (microtubule actin crosslinking factor 1)
- NCOR2 (nuclear receptor corepressor 2)
- RNF43 (ring finger protein 43)
- DUSP16 (dual specificity phosphatase 16)
- JUN (Jun proto-oncogene, AP-1 transcription factor subunit)
- MYO5B (myosin VB)
- NONO (non-POU domain containing octamer binding)
- HNRNPU (heterogeneous nuclear ribonucleoprotein U)
- HIVEP2 (HIVEP zinc finger 2)
- SHB (SH2 domain containing adaptor protein B)
- OAS1 (2'-5'-oligoadenylate synthetase 1)
- HLA-A (major histocompatibility complex, class I, A)
- SNTB1 (syntrophin beta 1)
- MPRIP (myosin phosphatase Rho interacting protein)
- ABHD2 (abhydrolase domain containing 2, acylglycerol lipase)
- C6orf132 (chromosome 6 open reading frame 132)
- KYNU (kynureninase)
- EEF2 (eukaryotic translation elongation factor 2)
- EXT1 (exostosin glycosyltransferase 1)
- SEPTIN9 (septin 9)
- VEGFA (vascular endothelial growth factor A)
- ACTN4 (actinin alpha 4)
- HNRNPA1 (heterogeneous nuclear ribonucleoprotein A1)
- YBX3 (Y-box binding protein 3)
- ETV6 (ETS variant transcription factor 6)
- EFNB2 (ephrin B2)
- ARHGEF10L (Rho guanine nucleotide exchange factor 10 like)
- DSPP (dentin sialophosphoprotein)
- APP (amyloid beta precursor protein)
- MACC1 (MET transcriptional regulator MACC1)
- KRT18 (keratin 18)
- TNIP1 (TNFAIP3 interacting protein 1)
- MYH14 (myosin heavy chain 14)
- APOL2 (apolipoprotein L2)
- HLA-C (major histocompatibility complex, class I, C)
- ITGA6 (integrin subunit alpha 6)
- BICRAL (BICRA like chromatin remodeling complex associated protein)
- CHST11 (carbohydrate sulfotransferase 11)
- TRERF1 (transcriptional regulating factor 1)
- PRSS22 (serine protease 22)
- SFTPA2 (surfactant protein A2)
- SDC4 (syndecan 4)
- NIBAN2 (niban apoptosis regulator 2)
- STYXL2 (serine/threonine/tyrosine interacting like 2)
- CREB3L2 (cAMP responsive element binding protein 3 like 2)
- ATP10B (ATPase phospholipid transporting 10B (putative))
- GPRC5A (G protein-coupled receptor class C group 5 member A)
- STK24 (serine/threonine kinase 24)
- PPP1R15A (protein phosphatase 1 regulatory subunit 15A)
- ACTG1 (actin gamma 1)
- CTBP2 (C-terminal binding protein 2)
- NUMA1 (nuclear mitotic apparatus protein 1)
- KLF3 (KLF transcription factor 3)
- ANXA11 (annexin A11)
- RRBP1 (ribosome binding protein 1)
- SUPT6H (SPT6 homolog, histone chaperone and transcription elongation factor)
- MINK1 (misshapen like kinase 1)
- IGF1R (insulin like growth factor 1 receptor)
- IFNGR1 (interferon gamma receptor 1)
- PTPRJ (protein tyrosine phosphatase receptor type J)
- BCL2L1 (BCL2 like 1)
- DOCK1 (dedicator of cytokinesis 1)
- TCF7L2 (transcription factor 7 like 2)
- MYO18A (myosin XVIIIA)
- BHLHE40 (basic helix-loop-helix family member e40)
- CGN (cingulin)
- MAP4K4 (mitogen-activated protein kinase kinase kinase kinase 4)

Decreased expression (100):
N4BP2L2, GAPDH, LYZ, TPT1, NPSR1, INTS6, SP100, XAF1, VCL, EPSTI1, AHI1, HCN1, PHF3, TM4SF1, PLSCR2, PLSCR1, EGR1, FNDC3A, TXNIP, HSPA5, RAB7A, ERBIN, GOLGB1, EGLN3, PTMA,
STAT1, DNAJC3, SCD, ERO1A, RSAD2, ANKHD1, FNDC3B, MBNL2, ZSWIM6, SEC31A, PARP14, ZBTB20, UFM1, TM4SF19, FNIP1, RIGI, ANXA2, BTBD9, ZMYND8, MBD5, UBC, NT5C3A, ZNF292, MUC20, PIBF1,
MCTP1, VMP1, GCC2, ZCCHC7, AP3B1, ARIH1, P4HB, ASH1L, NF1, GOSR1, ANKRD17, PMP22, PAN3, HM13, RABGAP1L, COG6, TM9SF2, PATJ, BLZF1, POF1B, UBR2, SSH2, CDK13, GNAS, EIF2AK2,
GOLGA4, MCU, VOPP1, SPDYA, SCFD1, USP53, FBXO39, MBNL1, RBM39, STS, NDRG1, PIAS1, UBAP2, APOL6, PABPC1, RPL34, DDX60L, PDIA3, GOLPH3L, MON2, DIS3, GMDS, SBF2, CSTPP1, ZMYM2
